Silenced gene: MCFD2
Species: Homo sapiens
Database: CM4AI KOLF21J CRISPRi Gene Perturbation Atlas, Harmonizome

Up-regulated genes (303):
ABHD14A, ACR, ACTB, ACTG1, ACTL10, ACVRL1, ADM2, ADRM1, AGR2, AIF1L, ALDH3A1, AMBP, ANKRD2, APOBEC1, APOL1, ARPC1B, ARX, ASCL5, ASRGL1, ASTL, ATP5F1C, ATP5MK, AVP, BDH2, BLVRA,
C1orf87, C22orf31, C2CD4B, C3orf38, C5orf46, C6orf62, C8orf89, CASS4, CATIP, CBY2, CCL15, CCL27, CCN2, CCN5, CCNI2, CCT3, CCT8, CDK2AP2, CEBPE, CEP295NL, CFAP45, CFAP61, CFB, CFL1, CFL2,
CHMP7, CHRD, CHRNA4, CIART, CIMIP2B, CISH, CLIC1, CLRN1, CLRN2, CPLX1, CREM, CRHBP, CSNK1G2, CST7, CT55, CTSS, CTXN2, CXCL16, CXCR2, CYP1A1, CYP2D6, DCAF13, DMRT2, DNAAF8, DNAJB11,
DPEP2, DQX1, DRC5, DSTN, DUOXA1, EEF1A1, EEF1AKMT1, EEF1G, EIF3L, EIF4E, EMG1, EML2, ERVW-1, ESD, ETV2, EXOC3L1, FAM186A, FAM187B, FAM43B, FASN, FBXL8, FDPS, FER1L6, FETUB, FOSB,
FSTL3, FZD1, GBA3, GCM1, GFY, GJB3, GNG8, GOPC, GPR151, GPR179, GPR61, GPR85, GSG1L2, GTF2IRD2, GYS2, HAL, HAVCR1, HCST, HES7, HEYL, HLA-DQA1, HNMT, HSPA1L, HSPB9, HTD2,
IGSF8, IL1R1, IL37, IL9R, INSM1, IRF2, IRX1, ITK, KCND3, KLF1, KLF2, KLF6, KLHL6, KLK5, KRT14, KRT81, LGI1, LGMN, LMOD2, LOC124904542, LRRC46, LRRC63, LXN, LYPD5, MAGEB3,
MANF, MAP1LC3C, MCEMP1, MEIOSIN, MEP1A, MIDEAS, MOXD1, MPO, MRPL38, MS4A12, MT1A, MTMR12, MTTP, MUC13, MUC5AC, MYL12A, MYL2, NAA11, NDUFAF5, NEURL3, NEUROD2, NIBAN3, NLRP6, NOX1, NPAP1,
NPAS4, NPPC, NPR3, NTRK1, NTRK2, NUDT2, OLIG3, OPRK1, OR13H1, OR1C1, OR2AG1, OR2L2, OR2T8, OR52A5, OR52P1, OR6A2, OR9A4, P2RY13, P2RY14, PADI1, PBDC1, PCDHA8, PCDHB10, PCDHGA3, PHLDB2,
PIK3R6, PLA2G10, PLA2G4E, PLAA, PLAAT4, PLEKHG7, PLEKHH1, PLS3, PNMA6E, PNPLA1, POLR1B, POTEI, PPIC, PRDM7, PRSS55, PSMA8, PSMB3, PTCD2, PUSL1, R3HDML, RAB5B, RAB6C, RAB7B, RAX, RHOG,
RINL, RLN3, RP9, RPS26, RSPO1, RTN4RL1, RTRAF, RWDD4, S100B, SCP2, SDCBP, SEC14L3, SELENOH, SERPINB5, SERTM2, SFXN1, SIRPB1, SIRPB2, SIX3, SLA, SLC25A35, SLC2A5, SLC39A5, SLCO1C1, SLITRK6,
SMCO3, SMIM22, SMIM9, SNRNP40, SNRPA1, SNX16, SPACA5, SPANXN4, SPATA22, SPATA31H1, SPMAP1, SPRY4, SRSF3, SRSF5, SSMEM1, SST, STMND1, SUPT20HL1, TACR2, TAS2R5, TBPL2, TCP11X2, TERB1, TEX55, THSD1,
TIGD3, TMPRSS3, TNFRSF19, TNFRSF6B, TOM1, TRIM10, TRMT11, TSNAXIP1, TSPAN32, TTC16, TTC22, TTC29, TTR, VSIR, VWA7, WFDC10A, WFDC6, WNK4, WNT2, WRAP53, XIRP2, ZBP1, ZDHHC6, ZFP3, ZFP42,
ZIC4, ZNF430, ZNF830
